Organism: Rattus norvegicus
Source: Enrichr library DrugMatrix
Set type: genes differentially expressed in rat or human cells and tissues after a compound
Resource: https://ntp.niehs.nih.gov/drugmatrix/

Up-regulated or higher (312):
Abcb6, Abra, Acaa2, Acad8, Acadl, Acot13, Adprhl1, Auh, Aifm1, Alkbh3, Anp32e, Anxa1, Ap1s2, Arl2bp, Arl6ip5, Arl8b, Arrdc2, Atf3, Atosb, Atp5f1c, Atp5mc2, Atp5mc3, Atp5po, Babam2, Bag2,
Baiap2, Bckdk, Bfar, Bri3, Bzw1, Bzw2, C1qb, C1qbp, C1qc, Calm2, Canx, Casq2, Cavin3, Cblb, Ccl5, Ccng1, Cd36, Cd63, Cd74, Cdc42ep4, Cdk11bl1, Cdkn1a, Cebpd, Chchd3, Chmp5,
Churc1, Ciao2b, Ciapin1, Cidea, Cisd1, Clybl, Cops4, Cox14, Cox15, Cox18, Cox5a, Cpa1, Cpt1a, Cpt1b, Cs, Csrp3, Cstb, Ctbp1, Ctsd, Ctsf, Cycs, Cyp26b1, Cyp4b1, Dab2ip, Dao,
Dcn, Dgat2, Dhrs11, Dlat, Dnpep, Dock9, Dsp, Dstn, Dus1l, Dusp2, Ece1, Echs1, Egln1, Elp2, Emc2, Enc1, F3, Fam107a, Fam111a, Fam174a, Fam53a, Fez2, Fgl2, Fhl1, Fkbp5,
Folh1, Fth1, Fundc1, G3bp2, Gabarap, Gadd45a, Get4, Gfm1, Gfpt2, Glod5, Glul, Gpc1, Gpcpd1, Gpihbp1, Grpel1, Hadh, Hadhb, Hbs1l, Higd2a, Hmgn3, Hnrnpa1, Hnrnpk, Hrg, Hspb6, Hspb7,
Htra1, Id1, Id3, Ifngr1, Immt, Inhbe, Inpp5a, Irf7, Irf9, Itgb1, Itpr3, Ivd, Ivns1abp, Jam2, Kcna2, Kcnk3, Klc1, Klf9, Klhl41, Klhl7, Kmt5a, Ldb3, Ldhal1, Lmcd1, LOC120101643,
Lsm5, Lum, Lypla1, Lypla2, Lyve1, Marchf6, Mgat3, Mgp, Mlip, Mrfap1, Mrpl16, Mrpl28, Mrpl54, Mrps7, Mtch2, Mtmr2, Mtus1, Mxd4, Mypn, Ndel1, Ndufa5, Ndufb10, Ndufb11, Ndufv2, Nploc4,
Npm1, Nptn, Oas1k, Ola1, Pabir1, Pacc1, Pacsin2, Palm2akap2, Pcca, Pde2a, Pdk4, Pdlim1, Pdlim4, Pdp1, Pecr, Penk, Per1, Pfdn1, Pfdn5, Pgam1, Pgap6, Pgk1, Phb2, Phpt1, Pitpnb,
Plat, Plcd1, Plpbp, Pmpca, Pnpla2, Pola2, Polr1b, Polr2f, Popdc2, Ppfibp1, Ppp1cb, Ppp1r3c, Ppp2cb, Prdx1, Prkar2a, Psenen, Psma1, Psma5, Psma6, Psmd9, Pten, Ptgr1, Ptpn11, Rab11a, Rab28,
Ramp2, Rapgef5, Rbbp7, Resf1, Rexo2, Rps19, Rps8, Rrp7a, RT1-DMb, Samm50, Schip1, Sdcbp, Sdhb, Sdhd, Sec11a, Sertad1, Sesn1, Sh3bgr, Slc25a3, Slc25a4, Slc30a9, Slc4a1ap, Smim7, Snrnp27, Snw1,
Snx5, Sorbs1, Sorbs2, Xdh, Sox18, Sparcl1, Spsb1, Srsf11, Stard7, Stat3, Stmp1, Sts, Suclg1, Sult1a1, Tacr1, Tcp1, Tcp11l2, Tfam, Tgm2, Timm10, Timm17a, Timm23, Tle5, Tmed10, Tmem147,
Tmem14c, Tmem252, Tmem256, Tnfrsf12a, Tns1, Tob2, Tomm22, Trappc13, Trnt1, Tsc22d3, Tsen34, Tspan12, Ttc19, Txn1, Txndc15, Txnip, Tyrobp, Uba2, Ube2b, Ube2f, Ube2j2, Ubl3, Ufsp2, Uqcrh, Urod,
Use1, Usp14, Usp18, Vdac2, Vdac3, Vps51, Wapl, Wbp1l, Wsb2, Xab2, Xirp1, Ybx3

Down-regulated or lower (288):
Acads, Acat1, Acta1, Acta2, Actn2, Adamtsl4, Adora3, Agl, Akr1a1, Akt2, Alas1, Amfr, Anapc11, Ankrd10, Ap2m1, Apoe, Apoo, Araf, Arhgap21, Arid2, Armc10, Asic3, Atp1b1, Atp5f1a, Atp5f1d,
Atp5mc1, Bach1, Bag3, Bhlhe41, Bnip3l, Bsg, Btf3, Btg2, C20h6orf136, Calm3, Card19, Carhsp1, Cav1, Cavin2, Cbx6, Ccn2, Ccni, Cdc42, Chst10, Ciao2a, Ckm, Clic2, Clic5, Col14a1, Col5a1,
Col5a3, Col6a1, Col6a3, Cops9, Copz1, Coq10a, Cox7a2l, Cox7b, Crat, Cryab, Csde1, Ctdsp1, Cuta, Cxxc5, Cybc1, Ddi2, Dennd5a, Dlc1, Dnaaf9, Dram2, Dusp8, Dynll1, Eef1b2, Eef2, Efnb3,
Ehd4, Eln, Emc10, Etf1, Faap24, Fam162a, Fam98a, Fblim1, Fbxo11, Fech, Fhl2, Flna, Folr1, Fos, G0s2, Gja1, Gnb1, Gpx3, Gsta2, Gstp1, Gypc, Habp4, Hacd1, Hao2, Hhatl,
Hikeshi, Hip1, Hk1, Hmgn1, Hp1bp3, Hrc, Hspa4, Hspa5, Hspa8, Hspb8, Hspe1, Htra3, Ibsp, Icam1, Ier2, Igfbp5, Ints14, Itga7, Itgb1bp2, Kcnt1, Kdelr1, Kgd4, Khk, Klf6, Kmt2b,
Lage3, Lama4, Lamb1, Lamtor1, Laptm4b, Ldhb, Lix1l, Lmod2, LOC100910973, LOC685548, LOC690109, Loxl1, Lrpprc, Lrrc4b, Lsp1, Ltbp4, Lynx1, Macrod1, Maf1, Mag, Map2k5, Mdh2, Mef2a, Micos10, Mmp15,
Mmp2, Mrpl17, Mrpl4, Mrpl42, Mrps25, Mrps35, Mrps5, Myadm, Mybpc3, Myl3, Mylk3, Nap1l4, Naxe, Ndufb5, Ndufb7, Ndufb8, Ndufs2, Nedd4, Nipsnap1, Nlgn2, Nnt, Nop58, Nrbp2, Nrep, Nsa2,
Nudt3, Nudt4, Obscn, Oxa1l, Pcbp1, Pck1, Pdlim3, Phldb1, Phospho1, Pkig, Pklr, Pkp2, Pla2g5, Plaat3, Plcg1, Plec, Pln, Plpp7, Plxnb1, Plxnd1, Pmp22, Pnrc1, Polr2i, Ppa1, Ppp1r18,
Ppp1r9b, Prdx2, Prph, Psma4, Psmb3, Psmd6, Psme1, Psme4, Ptgis, Pts, Pttg1ip, Pxmp4, Qki, Rab3a, Ran, Rangrf, Rd3l, Rela, Retsat, RGD1561181, Rnf10, Rnf7, Rpl12, Rpl21, Rpl23,
Rpl29, Rpl32, Rpl6, Rps10, Rps11, Rps15, Rps17, Rps3a, Rps6, Rrad, RT1-Da, Rtl8a, S100a16, Scp2, Selenop, Serpinh1, Sert1, Shank3, Slc2a4, Slc35f5, Slc38a2, Slc4a3, Slco2b1, Smad5, Smtn,
Snx33, Sparc, Spink8, Srrm2, St3gal5, St3gal6, Stx4, Dst, Swi5, Tbca, Tm9sf2, Tmcc2, Tmem134, Tmem222, Tmem38a, Tnfsf12, Tnni3, Tpm1, Tppp3, Tpt1, Trim28, Trim63, Ttc1, Tuba1b, Tubb4b,
Tubb5, Ube2g2, Ube2r2, Ubqln4, Uqcc2, Uqcrc2, Usf2, Vegfb, Vim, Wbp2, Ybx1, Zfp36, Zfp36l1

Gene set: L-Phenylephrine-0.44 mg/kg in Saline-Rat-Heart-1d
